# CPC007 A375 6H-fu jmbii105b-10.0

Organism: Homo sapiens
Source: Enrichr library LINCS L1000 Chem Pert
Set type: genes differentially expressed after treatment with a drug or compound
Resource: https://clue.io/

Up-regulated or higher (48):
ABHD2, ADCY2, ALDH18A1, ALDH3A2, ALDOB, AP3D1, APAF1, ARHGAP19, ARID4B, ASAH1, ASF1A, BMP7, BRD4, CALCRL, CBLL1, CBX1, CCND1, CIB2, CRBN, CREB3L1, CYP2A6, DCAF6, DCUN1D4, DDX19A, DEXI,
DICER1, DLEC1, EMILIN1, EPS15, ERAP1, FBXL12, GGCX, GNL3L, HDC, HTR3A, ITM2B, LILRB3, NFIB, NPAS1, NR0B1, NR0B2, NSMAF, PPP1R17, PTK2B, RASGRF1, RITA1, WDR26, XPNPEP2

Down-regulated or lower (44):
- ADAMTS7 (ADAM metallopeptidase with thrombospondin type 1 motif 7)
- AKAP13 (A-kinase anchoring protein 13)
- ALDH9A1 (aldehyde dehydrogenase 9 family member A1)
- ALDOA (aldolase, fructose-bisphosphate A)
- ANKRA2 (ankyrin repeat family A member 2)
- APOA1 (apolipoprotein A1)
- BEX4 (brain expressed X-linked 4)
- BZW1 (basic leucine zipper and W2 domains 1)
- C8A (complement C8 alpha chain)
- CA4 (carbonic anhydrase 4)
- CARMIL1 (capping protein regulator and myosin 1 linker 1)
- CCL18 (C-C motif chemokine ligand 18)
- CDC40 (cell division cycle 40)
- CDK8 (cyclin dependent kinase 8)
- CFLAR (CASP8 and FADD like apoptosis regulator)
- CLEC1B (C-type lectin domain family 1 member B)
- CNOT4 (CCR4-NOT transcription complex subunit 4)
- COPZ1 (coat protein complex I subunit zeta 1)
- COQ8A (coenzyme Q8A)
- CRB1 (crumbs cell polarity complex component 1)
- CRYGB (crystallin gamma B)
- DDR2 (discoidin domain receptor tyrosine kinase 2)
- DDX5 (DEAD-box helicase 5)
- DKK3 (dickkopf Wnt signaling pathway inhibitor 3)
- EFCAB11 (EF-hand calcium binding domain 11)
- EIF4EBP1 (eukaryotic translation initiation factor 4E binding protein 1)
- EPAS1 (endothelial PAS domain protein 1)
- EYA2 (EYA transcriptional coactivator and phosphatase 2)
- FSD1 (fibronectin type III and SPRY domain containing 1)
- GMDS (GDP-mannose 4,6-dehydratase)
- HAB1
- HDAC6 (histone deacetylase 6)
- HLA-B (major histocompatibility complex, class I, B)
- IL1R1 (interleukin 1 receptor type 1)
- KDM3A (lysine demethylase 3A)
- KIAA0509
- LDAH (lipid droplet associated hydrolase)
- LRRC15 (leucine rich repeat containing 15)
- MAPKAPK2 (MAPK activated protein kinase 2)
- PGAP4 (post-GPI attachment to proteins GalNAc transferase 4)
- PPIL2 (peptidylprolyl isomerase like 2)
- PPP1R14B (protein phosphatase 1 regulatory inhibitor subunit 14B)
- RBKS (ribokinase)
- RECK (reversion inducing cysteine rich protein with kazal motifs)
